Organism: Homo sapiens
Source: Harmonizome dataset NIBR DRUG-seq U2OS MoA Box Gene Expression Profiles
Set type: drug perturbation
Association: gene-drug perturbation associations by differential expression of gene following drug perturbation
Measurement: gene expression by RNA-seq

Decreased expression (1):
PARP3

Gene list: AD-77-UF99_1uM
Dose=1uM, (R)-1-(4-(6-(6-((R)-2-(3-fluorophenyl)pyrrolidin-1-yl)imidazo[1,2-b]pyridazin-3-yl)pyridin-2-yl)pyrimidin-2-yl)pyrrolidin-3-ol, TRKB Inhibitors;ALK Inhibitors;TRKA Inhibitors targeting ALK, NTRK1, NTRK2 (Novartis, 44470247)
Link: https://pubchem.ncbi.nlm.nih.gov/compound/44470247
